# AA-74-ON06_0.01uM

Organism: Homo sapiens
Source: Harmonizome dataset NIBR DRUG-seq U2OS MoA Box Gene Expression Profiles
Set type: drug perturbation
Association: gene-drug perturbation associations by differential expression of gene following drug perturbation
Measurement: gene expression by RNA-seq

Dose=0.01uM, (2S,4S,5S,7S)-5-amino-4-hydroxy-N-[(1S,2S)-2-hydroxycyclopentyl]-7-[[4-methoxy-3-(3-methoxypropoxy)phenyl]methyl]-8-methyl-2-propan-2-ylnonanamide (Novartis, 57835538)

Increased expression (1):
- BLVRB (biliverdin reductase B)

Link: https://pubchem.ncbi.nlm.nih.gov/compound/57835538
